Increased drug resistance in PANC-1, Oxaliplatin 2.5 µM
Homo sapiens, BioGRID ORCS

KO of the hit gene results in increased resistance to oxaliplatin in a PANC-1 cell background

Cells: PANC-1 (Pancreatic Cancer Cell Line)
Setup: Drug Exposure, 14 Days, Oxaliplatin 2.5 µM
Phenotype: response to chemicals
Library: GECKO v2 (CRISPRn, knockout, Cas9)
Format: Pool, positive selection
Genes scored: 20652
Analysis: Log2 Fold Change (L2FC)
Hit criterion: Score.2 (p-Value) < 0.01
Study: Ramaker RC (2021), PMID 34049503

Hits (482):
PDCD2L CCDC61 MIR611 CACNA1C IARS2 SYNGR3 RGPD3 ADGRA2 MIR6074 ZNF267 TIMM50 SLC39A7 CFAP77 CIAPIN1 TSPAN5 CTAGE4 APBA2 NYAP1 PYM1 TCAF1 AP1AR CCDC91 DCAF4 ELAPOR2 MIR1275
KCTD2 MIR661 PAPSS2 SOBP CD4 DEFB134 MELTF CLEC11A MIR6855 CENPO MIR3153 ATP6V1E1 KRT38 MIR3664 MIR4312 IGBP1 PUF60 ACBD6 TWIST1 PFN3 CTRL MIR4297 MIR6510 ENTPD4 DOLK
ARHGEF19 SEH1L ESM1 PRSS16 USF2 MIR3197 LTB GNRH1 CACNG1 MT1A KLRG2 RCCD1 ARCN1 PLPP7 FERMT2 MIR6850 JUN ENTREP2 LAPTM4A ENPP6 CALML3 ZNF146 UBE2E1 CAPNS1 MRPL37
GPR37L1 RAD54L CCL7 HECW2 YWHAZ SCLY SLC35G5 PRY2 SLC1A6 RNF44 IL31 NXT2 LGALS3BP KMT5B ENO1 GSPT2 102465432 PATL1 FTMT DDN RANBP10 PLAAT4 NMT2 ANGPTL4 GLG1
CISD2 TEX13B MIR7854 MIR4738 SIX1 DIDO1 PET100 ELOC TPTE LACTB GOLGA8B MIR188 CTNND2 PSME2 CD180 TRIM65 MIR3927 MIR1271 PIK3CB CDYL PRELID2 MIR34B MIR1281 EMC4 MIR3922
NBEAL1 MIR4326 STOML2 FRA10AC1 SLC13A3 ACAA1 ARHGAP45 GAS2 CKMT1B GALM MIR6734 MIR6807 SH2D2A TMEM74B C6orf47 SRSF12 LGALS1 ATP6V0C GLIPR1L2 MLL4 STK11 MIR153-1 MIR1178 CCDC43 MIR8063
PLIN1 MIR6812 GPR149 KCNC3 SFTPD TMEM132B OR1N1 SLC16A8 ECT2 ZNF641 MIR193B MIR519C ODAD1 OR7A10 IFI30 MAMDC4 MIR3616 VDAC2 MAP4K5 FXN FOXJ3 CADM1 NDUFV3 GARIN1A ANAPC16
DDIT4L CAMK2A ZSCAN5B ATP8B3 FZD4 MIR3115 USP28 ATXN7L3 C8orf82 PIRT MIR591 KDM5C TUBGCP4 YBX3 SLC20A2 MIR3620 MIR6796 hsa-mir-3118-5 G6PD SLC9B2 PROKR1 OR14A16 CTNNA2 PRRT3 IKBKE
C10orf62 MIR4731 GNLY MIR15B ZYG11A ADAM11 AK4 MIR208A DET1 PNISR TAFA4 RHOBTB3 KLHL17 GUCY1A2 WDR87 PRKCQ ZDBF2 ZNF350 MICB OR10G4 TM4SF18 MED27 IFNA16 SMC5 MIR125B2
CLCNKB MIR6761 MGST1 ACTG2 DACH1 S100A10 MIR8053 DDX56 OPN4 UBE2J1 ERVW-1 KRT37 NDUFV2 PCGF6 BCL6 USP8 GOLGA4 MIR4710 TEDDM1 PAFAH2 MIR3925 LILRA3 MIR6775 NUTM1 MIR3136
ADRA1A CD47 MIR5697 IGLL1 B4GALT6 MIR4706 FBXO34 AP1S2 RGS9 LTF NT5M TOR1B TMEM245 KMT2E DLG2 CENPM ATP1A3 TMEM190 RASL10A VHL MIR1296 HDGFL1 ATP6V1G3 AMBRA1 MIR4686
FAM25A CYP24A1 LMO7 FZD1 TYRP1 MIR4749 MIR3960 RGMA TCF7 MIR362 PARP6 PAXBP1 DNHD1 ELOVL5 IER2 FKBP11 MIR6872 DBP CALHM1 BTBD8 TMEM259 SCO2 FRS3 EXOSC6 TM9SF4
MPLKIP CRTAC1 TMEM202 IL6ST RNF180 PHLDB1 CASP12 DNAI1 KLK15 PCED1B CFAP91 TIMM21 MIR4761 GARNL3 TMEM183A SLC12A9 BCL3 MIR6876 MIR300 TK2 KRTAP19-2 GBX2 DFFB DUSP12 CLEC4F
VWA3B MEAK7 LURAP1L SLC66A2 MPO MIR1469 KCNIP4 MIR4525 RNASEK IGFBP2 DNER MIR1199 BARX2 SUN2 DTX2 RPRML C16orf54 INTS2 TLR10 GRIN3A RAPGEFL1 TIMM13 MIR6751 FAM187B FFAR3
MIR7515 FGL2 MIR4651 BLOC1S3 HCRTR1 KCNRG DPH2 MIR1283-1 WNT7B MIR6719 SIRT7 C1orf226 KRTAP9-3 MIR7856 MIR3138 PLEKHA2 HECTD1 FNBP1L DCXR RBM12B LEKR1 DDX19A MIR320A NSA2 MIR4664
TEKTL1 ARL11 ZNF622 ZNF345 ZNF613 MIR197 SLC16A6 CPEB3 CFAP418 MIR4431 UPF3A MYH13 MIR2116 CHID1 MIR4697 OR51A4 CNIH1 MIR4683 PCDH19 B3GNT7 C2orf72 MIR206 SNTG2 NCAPH2 OR10A7
XK INPP1 MIR3139 PF4V1 UBALD2 POLR3K ISCA1 SERTAD2 COL24A1 MIR4434 ANKRD13B KDELR3 ERBIN TRDN H3-4 ATP1B4 HDDC2 CNTN5 MIR1914 ANO6 HPS3 EPDR1 OVOL3 CELA2A MIR3615
NME6 VEZT ARL1 ACSM1 HIF1A TXNL4A KDELR1 MIR1468 ANGPTL5 CACNG7 RHOJ UPK3B KRT23 KIF17 MIR6803 SPIN1 VPS11 SCAPER MIR4654 MICOS13 IGSF6 BEX3 DSTN MCUR1 IRGC
MIR202 CD300LD-AS1 ZSWIM4 DMAC1 STEAP1B AMZ1 SLC38A4 MIR549A CD200R1L CD2 CD84 PCDHB2 HNRNPCL2 CAPN2 UQCRHL SCT RAD23A ALAS2 LILRA2 TMEM44 CRYBB1 NUDT1 MIR1237 TNFSF12 MIR4722
TAPBP FCN2 RBM42 SKA2 SRP19 ABCC2 HS6ST2
